rimexolone
Homo sapiens, DSigDB

Evidence: expression signature from Connectivity Map microarrays

Down in HL60 cells (42):
ADM, ATF3, BNIP3, CCL2, CCL3, CCL3L1, CCL3L3, CD300A, CXCL8, CYP1B1, CYTIP, DUSP5, EGR1, EGR2, FAM53C, FCGR2B, FILIP1L, HCAR3, HILPDA, HSPA6, IL1B, JUN, KDM3A, NDRG1, NEDD9,
PFKFB3, PHLDA1, PLIN2, PLOD2, PTGER4, PTGS2, PTX3, RGS1, RGS13, RGS2, SLC2A5, SLC6A10P, SLC6A8, TBC1D30, TCF7L2, TMEM45A, ZNF395

Up in HL60 cells (23):
ABCA1, CCL20, THBS1, CCR2, ZBTB16, IL24, ADORA3, MAFB, FGR, BIN1, PER1, RHOH, TPST1, FLT3, FPR1, FKBP5, IL13RA1, SDC2, TSC22D3, IL1R2, SLC11A1, AREG, KANK1

Down in PC3 cells (6):
- CYP1B1 (cytochrome P450 family 1 subfamily B member 1)
- IL1B (interleukin 1 beta)
- KRIT1 (KRIT1 ankyrin repeat containing)
- METTL2A (methyltransferase 2A, tRNA N3-cytidine)
- METTL2B (methyltransferase 2B, tRNA N3-cytidine)
- SYNJ1 (synaptojanin 1)

Up in PC3 cells (3):
- DUSP1 (dual specificity phosphatase 1)
- CSHL1 (chorionic somatomammotropin hormone like 1)
- NNMT (nicotinamide N-methyltransferase)
